Organism: Homo sapiens
Source: Harmonizome dataset CMAP Signatures of Differentially Expressed Genes for Small Molecules
Set type: small molecule perturbation
Association: gene-small molecule associations by differential expression of gene following small molecule perturbation
Measurement: gene expression by microarray

Increased expression (99):
ACACB, ACRV1, ACSL1, ADORA3, AKAP13, AMBRA1, APOM, AREG, BCAT1, BIN1, C2CD2L, CACNG4, CCDC40, CCNA1, CEP68, CETN1, CLTCL1, CPD, CSF2RA, DDIT4, DNAL4, DUSP1, ELK1, EPAS1, EVA1B,
F3, FES, FKBP5, FLT3, GGA2, GIT1, GNS, GSN, HUS1, IFNGR1, IGF2BP3, IKZF1, IL13RA1, IL1R1, IL1R2, INSR, IRAK3, IRS2, ISG20, KCNN1, KLF13, KLF9, KRT18, LDLRAP1, LILRB3,
LMAN1, LOC202181, LPL, MFN1, MLH3, MT1F, MT1X, MT2A, MYCL, NFKBIA, NFYA, NLRP3, NMT2, NR4A1, NUCB1, OCRL, OLAH, PAFAH1B3, PER1, PKD2L1, PMM2, PUS7L, RHBDF2, RHOB, RHOH,
SAMSN1, SAP30, SDC2, SEMA4D, SIDT2, SLC35E3, SLCO4A1, SPOCK2, TBXA2R, THBS1, TINF2, TLR2, TMBIM1, TMT1A, TPRA1, TPST1, TRAPPC9, TRPM2, TSC22D3, TTR, USP34, VPS39, ZBTB16, ZFP36L2

Decreased expression (100):
- ACVR1 (activin A receptor type 1)
- ACYP1 (acylphosphatase 1)
- ANXA3 (annexin A3)
- APH1B (aph-1B gamma-secretase subunit)
- ARID4A (AT-rich interaction domain 4A)
- BBC3 (BCL2 binding component 3)
- BCL7C (BAF chromatin remodeling complex subunit BCL7C)
- BRIX1 (biogenesis of ribosomes BRX1)
- C1QTNF1 (C1q and TNF related 1)
- C6orf47 (chromosome 6 open reading frame 47)
- CARM1 (coactivator associated arginine methyltransferase 1)
- CASZ1 (castor zinc finger 1)
- CBFA2T3 (CBFA2/RUNX1 partner transcriptional co-repressor 3)
- CCL2 (C-C motif chemokine ligand 2)
- CCZ1B (CCZ1B vacuolar protein trafficking and biogenesis associated)
- CERT1 (ceramide transporter 1)
- CHAC1 (ChaC glutathione specific gamma-glutamylcyclotransferase 1)
- CLCN6 (Cl-/H+ antiporter 6)
- CRIPT (CXXC repeat containing interactor of PDZ3 domain)
- CXCL8 (C-X-C motif chemokine ligand 8)
- DDX54 (DEAD-box helicase 54)
- DIXDC1 (DIX domain containing 1)
- DMBT1 (deleted in malignant brain tumors 1)
- DRD5 (dopamine receptor D5)
- DYNC1LI1 (dynein cytoplasmic 1 light intermediate chain 1)
- DYNLL1 (dynein light chain LC8-type 1)
- ECD (ecdysoneless cell cycle regulator)
- EGR2 (early growth response 2)
- ERF (ETS2 repressor factor)
- FAAP100 (FA core complex associated protein 100)
- FGL1 (fibrinogen like 1)
- FUCA1 (alpha-L-fucosidase 1)
- GALR3 (galanin receptor 3)
- GDAP2 (ganglioside induced differentiation associated protein 2)
- GMCL1 (germ cell-less 1, spermatogenesis associated)
- GP1BA (glycoprotein Ib platelet subunit alpha)
- GPR18 (G protein-coupled receptor 18)
- GSTA4 (glutathione S-transferase alpha 4)
- HCAR3 (hydroxycarboxylic acid receptor 3)
- HDAC3 (histone deacetylase 3)
- HLA-DRB1 (major histocompatibility complex, class II, DR beta 1)
- INO80D (INO80 complex subunit D)
- JADE1 (jade family PHD finger 1)
- KIAA0753 (KIAA0753)
- KIAA0894
- KIF23 (kinesin family member 23)
- KIF3B (kinesin family member 3B)
- LIMD2 (LIM domain containing 2)
- LRRK1 (leucine rich repeat kinase 1)
- LSM1 (LSM1 homolog, mRNA degradation associated)
- LSP1 (lymphocyte specific protein 1)
- LUC7L (LUC7 like)
- MBTD1 (mbt domain containing 1)
- MFSD12 (major facilitator superfamily domain containing 12)
- MRPL19 (mitochondrial ribosomal protein L19)
- MYD88 (MYD88 innate immune signal transduction adaptor)
- NDST2 (N-deacetylase and N-sulfotransferase 2)
- NFE2 (nuclear factor, erythroid 2)
- NUDT1 (nudix hydrolase 1)
- PAQR4 (progestin and adipoQ receptor family member 4)
- PARP12 (poly(ADP-ribose) polymerase family member 12)
- PDSS2 (decaprenyl diphosphate synthase subunit 2)
- PIK3C2B (phosphatidylinositol-4-phosphate 3-kinase catalytic subunit type 2 beta)
- PIK3R2 (phosphoinositide-3-kinase regulatory subunit 2)
- PLA2G12A (phospholipase A2 group XIIA)
- PLCG2 (phospholipase C gamma 2)
- PLOD1 (procollagen-lysine,2-oxoglutarate 5-dioxygenase 1)
- PRKRIP1 (PRKR interacting protein 1)
- PSKH1 (protein serine kinase H1)
- PSTPIP1 (proline-serine-threonine phosphatase interacting protein 1)
- RCC1L (RCC1 like)
- RGS13 (regulator of G protein signaling 13)
- RGS2 (regulator of G protein signaling 2)
- RHPN1-AS1 (RHPN1 antisense RNA 1)
- RIN1 (Ras and Rab interactor 1)
- RNF11 (ring finger protein 11)
- RNH1 (ribonuclease/angiogenin inhibitor 1)
- RPGR (retinitis pigmentosa GTPase regulator)
- SERPINB2 (serpin family B member 2)
- SH3GL1 (SH3 domain containing GRB2 like 1, endophilin A2)
- SLC1A5 (solute carrier family 1 member 5)
- SNRNP35 (small nuclear ribonucleoprotein U11/U12 subunit 35)
- STAG3 (STAG3 cohesin complex component)
- STRA13
- TEX30 (testis expressed 30)
- TMEM14A (transmembrane protein 14A)
- TMEM158 (transmembrane protein 158)
- TNF (tumor necrosis factor)
- TNFSF9 (TNF superfamily member 9)
- TOGARAM1 (TOG array regulator of axonemal microtubules 1)
- TSPYL2 (TSPY like 2)
- TTBK2 (tau tubulin kinase 2)
- TTPAL (alpha tocopherol transfer protein like)
- TULP4 (TUB like protein 4)
- TXLNA (taxilin alpha)
- UBE3C (ubiquitin protein ligase E3C)
- WT1-AS (WT1 antisense RNA)
- XAF1 (XIAP associated factor 1)
- ZBTB48 (zinc finger and BTB domain containing 48)
- ZCCHC8 (zinc finger CCHC-type containing 8)

Gene set: budesonide-1716
